# CPC016 MCF7 6H-devazepide-10.0

Organism: Homo sapiens
Source: Enrichr library LINCS L1000 Chem Pert
Set type: genes differentially expressed after treatment with a drug or compound
Resource: https://clue.io/

Up-regulated or higher (53):
VAT1, SMC1A, HSPH1, GP9, AMT, AMZ2, ASGR2, HNRNPH2, CCR9, EDEM3, SEC22B, APOE, HCN2, MELK, FBP2, JPT2, LOXL1, DRD1, SH3BP5, ASPH, HTR3A, STK25, BAG4, ADH5, BRCA2,
CAMSAP2, TMEM258, GP2, ZNF586, CREBL2, DICER1, BGN, PTK2B, DDB2, FAM163A, IGHM, HADHA, APOC4, CENPM, ZNF91, GNAS, CCDC25, ARL6IP1, AMDHD2, C5, FAH, FOSL1, ARID1A, CEP83, AURKA,
SPACA9, C6orf62, PKP3

Down-regulated or lower (56):
ACO2, ADCY9, ADK, AK2, ALG8, ANAPC5, APBB2, ARHGAP33, ATP6V1D, BEX4, BMP7, CD164, CD80, CEP104, CLEC7A, CLN5, CLPP, CNOT3, CNOT8, COX7A2, CTTN, CUL9, DBH, DSN1, DTNA,
EIF5A, FBXO21, FTSJ1, G6PC2, GNB1L, GPD2, HAVCR1, HBB, HNF4A, ID3, ID4, IFI44L, IL16, KCNJ12, LSM14A, MARS1, NR2E3, NRIP3, NUDT7, OAZ2, PCLAF, PIN1P1, PPFIBP2, PPIA, PRNP,
PTPN21, SRCAP, SYNRG, TALDO1, TANC2, UBR7
